642_4014_9503
Homo sapiens, Harmonizome dataset LINCS L1000 CMAP Chemical Perturbation Consensus Signatures

Set type: small molecule perturbation
Association: gene-small molecule associations by differential expression of gene following small molecule perturbation
Measurement: gene expression by L1000 assay

Increased expression (4):
- E2F2 (E2F transcription factor 2)
- SNAP25 (synaptosome associated protein 25)
- NR3C1 (nuclear receptor subfamily 3 group C member 1)
- COQ8A (coenzyme Q8A)

Decreased expression (4):
DNM1L, STAP2, LSM5, CCDC92
